Set: Isoniazid-50 mg/kg in Saline-Rat-Liver-5d
Species: Rattus norvegicus
Database: Enrichr library DrugMatrix
Set type: genes differentially expressed in rat or human cells and tissues after a compound
Resource: https://ntp.niehs.nih.gov/drugmatrix/

Up-regulated or higher (292):
Abcb11, Abcc2, Abhd14b, Abtb2, Acly, Acox1, Acox2, Acsl1, Acsl4, Adamtsl4, Adh1c, Adhfe1, Adora3, Adss2, Agl, Agxt2, Akap4, Akr1c14, Akr1d1, Alb, Aldh6a1, Anp32a, Anpep, Apcs, Arf4,
Arf5, Tat, Atp5mc2, Atp6v0e2, Avpr1a, Baat, Banf1, Bkgd, Bsg, C13h1orf115, C1qa, C1qbp, C1qc, C4bpa, C9, Canx, Capn15, Ccdc47, Ccl22, Cd1d1, Cdc42, Cdh1, Ces1c, Chst10, Cideb,
Clcn1, Clu, Coa5, Copa, Copb2, Copz1, Cox10, Cox5a, Cp, Cpb2, Creld2, Ctdsp1, Cth, Ctsc, Ctsh, Cyb5a, Cycs, Cyp1a2, Cyp2a2, Cyp2c11, Cyp2c22, Cyp2c6, Cyp3a23-3a1, Cyp4v3, Cyp51,
Cyp7a1, Dapk1, Dars1, Ddx27, Dhrs1, Dhtkd1, Dmgdh, Uox, Dpf1, Dpys, Dstn, Dusp2, Dusp7, Ebp, Eci3, Eif4g2, Ephx1, Ergic1, Fabp1, Fads1, Fasn, Fbxw11, Fgb, Fkbp1a, Fmo5,
Foxa3, Fth1, G0s2, G6pc1, Gabarap, Gda, Ghdc, Glod5, Gnb1, Golga7, Gpha2, Gsap, Gsta2, Gstm1, Gsta3, Gstt3, Haao, Hadh, Hal, Hand1, Havcr1, Herpud1, Hmga2, Hmgn1, Hnrnpk, Hoga1,
Hp, Hpn, Hrg, Hsd17b12, Hsd17b2, Hsd17b6, HSD3B, Hspa5, Hspa8, Icam1, Inhbe, Jun, Kcna2, Pnp, Klkb1, Lamtor1, LOC120101643, LOC120102456, LOC685548, Lsr, Mag, Mal2, Manba, Manf, Marchf6,
Mat1a, Mbd3, Mgat3, Mif, Mmp2, Mpdu1, Mrfap1, Mrpl15, Mrps12, Mrps5, Msmo1, Mtarc1, Myh9, Ncln, Nedd4, Nipsnap1, Nlgn2, Nptxr, Nr2f6, Nsdhl, Olig1, P4hb, Pabir1, Papss1, Pck1,
Pcsk7, Pcyt1a, Pdia4, Pecr, Pemt, Perp, Pgap6, Phb2, Pigr, Pklr, Plg, Plk2, Polg2, Popdc2, Ppm1a, Ppp1r3c, Ppp2r1b, Ppp4r3a, Prdx4, Prelid1, Prkra, Prlr, Proc, Prpsap2, Psma1,
Psma4, Psmc5, Psmd11, Psmd2, Pttg1ip, Pxmp2, Pyroxd2, Rai14, Rapgef4, Rexo4, Rhoa, Rmnd5a, Rnase4, Rnd2, Rnf5, Rpl6, Rrp7a, S100b, Sars1, Sc5d, Scn4a, Sec11a, Sec22b, Selenop, Serpina3c,
Serpina3n, Serpind1, Sert1, Shfl, Slc10a1, Slc18a1, Slc22a1, Slc25a3, Slc27a2, Slc2a2, Slc38a3, Slc40a1, Slc6a13, Slc7a12, Slco1a1, Slpi, Smad5, Smim14, Snw1, Snx3, Spcs3, Sptbn1, Sqor, Srd5a1, Srd5a2,
Ssr1, Ssr2, Ssr3, Stbd1, Stmp1, Suclg1, Sult1e1, Sult2a1, Sumo3, Tardbp, Tcp1, Tcp11l2, Tent2, Tfg, Tfrc, Tgm2, Thada, Timm23, Tjp1, Tm4sf4, Tmed10, Tmem176a, Tnf, Tnfsf12, Tpsb2,
Tpt1, Tram1, Tsc22d1, Tst, Tubb4b, Txnip, Ubqln1, Ugdh, UGT1A6, Unc5a, Upb1, Uso1, Vdac3, Vps51, Wdr83os, Zfp36l1

Down-regulated or lower (308):
Tbca, Selenow, Grpel1, Mrpl41, C18h18orf32, Itih4, Dcxr, Prph, Mterf4, Atp5po, Eif2s2, Tacr1, Fcna, Dnpep, Isca2, Napa, Rpl12, Mgst1, Gnmt, Wfdc2, Klf6, Acaa2, Rcl1, Tmem150a, Slc25a30,
Hhex, Plpp3, Rack1, Fbp1, Babam2, Ran, Hdip1, Sar1b, Cox14, Mrpl9, RGD1565157, Tfam, Gamt, Churc1, Hspe1, Hibadh, Pfdn5, Comt, Eif2s1, Rps6, Snx5, RGD1309362, Ibsp, C4bpb, Serpina10,
Cope, Yrdc, Psma5, Akr7a3, Fbxo9, Erlin1, Otc, Rab5if, Cyp3a18, Crem, Cfi, Cisd1, Rpl32, Mrpl16, Apoe, Pdcd6ip, Clec4f, Col18a1, Glyatl2, Sec11c, Use1, Tmem256, Fos, Swi5, Jtb,
Lamtor2, Cd63, Rbbp7, Ndufs7, Cdo1, Pop5, Sds, SULT1C1, Ube2b, C1galt1c1, Ppcs, Mdh2, Fmc1, Usp3, Rpl10a, Glul, Mrpl28, Cops6, Stac3, Cstb, Acadvl, Pmvk, Rps17, Cops9, Ndufb5,
Pdia3, Ndufb8, Yipf1, Uba2, Cyp2e1, Spp2, Emc3, Apoa1, Eef2, Psmc1, Eef1b2, Calm2, Slc16a1, Agt, Txn1, Nrep, Sephs2, Lrpprc, Cmbl, Ldha, Dnaja2, Rbp1, Mogs, Naxd, Mrpl53,
Gbe1, Bag3, Vtn, Cd74, Cavin3, Rbis, Rpsa, Cd302, Tmed7, Urod, Zfand6, Selenoh, Tyrobp, Rps3a, Mtarc2, Serping1, Slco2b1, Apoa5, Aspg, Amacr, Decr1, Dram2, Tmem223, Clk4, Slc22a18,
Polr2g, Trap1, Slc37a4, Reep6, Ip6k1, Sdhb, Dnajc15, Msrb1, Rpl35a, Shmt2, Nit2, Clta, Samm50, Mrps33, Dio1, Ndfip1, Acadl, Ugt2b15, Ahcy, Rarres2, Commd6, Rps15, Cdc50a, Macrod1, Tbce,
Atp5f1d, Rps5, Plac8, Bola1, Rpl10, Rdh16, Mrps7, Atf3, Egfr, Bckdhb, Uqcrc2, Ddc, Ube2l6, Tuba1b, Ces1e, Slc25a25, Osgin1, Nedd8, Atp5pb, Fetub, Rps20, Amfr, Ankrd13c, Stt3b, Rps11,
Atp5mc1, RGD1561181, Lamp2, Psma6, Snrpel1, Tmed9, Chmp5, Skap2, Rpl39, Rpl23, Adipor2, Acaa1b, Abat, Irf2bpl, Rps8, Ccl6, Uqcc2, Pdcd2, Vmp1, Tmem14c, Inmt, Hsd3b7, Acat1, Hao2, Ier2,
Sparc, Gdf15, Mrpl27, H1f0, Tmbim6, Gadd45a, Rps19, Atp6ap2, Eif4a1, Kat2b, Eif5, Actr10, Ldhal1, Ang, Srrm2, Pon1, Rida, Cops4, Rnls, Pacc1, Pts, Fahd1, Atp5f1a, Psmb3, Ndufa5,
Oaf, Myd88, A2m, Crym, Lmbrd1, Prodh2, C5h1orf50, Mrpl32, Timm8a1, Pgcka1, Cox7b, Gc, Btg2, Nme2, Fbxw5, Tgoln2, Mfn2, Rmi1, Fabp7, Creg1, Uqcrh, Apoa2, Pccb, Mpc1, Sult1a1,
Aif1, Washc3, Csad, Ltap1, As3mt, Son, Echs1, Itpa, Wbp1l, Lrp1, Mxd4, Ndufv2, Timm10, Map2k5, Hsd17b10, Selenof, Rps10, Nupr1, Apoc1, Atp5mf, Stmn1, Pbld1, Mrps23, Retsat, Ca3,
Ubl3, Tspan12, Aadac, Ugp2, Fkbp11, Atp6v0b, Kdelr2, Ppa1
